Organism: Homo sapiens
Source: Enrichr library LINCS L1000 CRISPR KO Consensus Sigs
Set type: genes differentially expressed after knockdown, knockout, mutation or overexpression of the named gene
Resource: https://maayanlab.cloud/sigcom-lincs/#/Download

Up-regulated or higher (242):
C7, COQ8A, CCNB2, PLGRKT, UQCRC1, BIRC5, CDCA4, TXNIP, CHN2, UCKL1, ITGB3BP, IGF1, DUSP22, CRYBG3, SLC25A11, TCTA, ALDOA, TOX3, USP13, GNAI2, UBE2E3, CALML5, ARL5A, NMU, NUP37,
ATP5ME, CFH, VPS72, TMEM45A, ANKRD49, RIOX2, IMPDH2, PAFAH1B1, STAT3, COX7B, IL13RA2, PLN, FGFR1, ACP6, AKR7A3, EPHX1, DSG1, COL4A5, CASP2, COL3A1, PLK1, PPA2, RBP1, TFF3, OLFM1,
RPL36, MCM2, EEF1A2, ENPP2, KDM5D, AURKB, DTL, DEGS1, CXCL12, ATP5F1D, NDP, AKR7A2, LSM5, MFAP4, VBP1, COL6A2, CDC20, SELENOP, KRT1, LIG1, IMPA2, RARRES2, HLA-DPA1, CHMP6, AIDA,
PMCH, ARG1, FABP6, ZDHHC4, RPS5, MAD2L1, KLHL23, ASF1B, UQCR10, CDKN3, EIF1AY, HOXB2, MMP2, UGT2B17, CDK1, COPA, ASF1A, BCHE, EGLN3, HADH, NFATC3, RMI1, PON3, ADA2, HLA-DPB1,
NEIL3, ECI2, TYRP1, SLURP1, FRZB, THYN1, F13A1, CST3, PGM1, FANCL, ACTB, RFC2, PRIM1, PIP4K2B, TIA1, SELENOW, TRMT5, LAGE3, TRAPPC4, PIMREG, CRLF1, RBM3, PSRC1, FLNA, DHCR7,
OIP5, TPRKB, PTGIS, DHRS11, DSC1, GINS2, ICAM3, SPON1, SERPINF1, LPCAT1, PIGC, DDHD2, DPYSL3, LANCL1, B4GAT1, FBXO5, RPS4Y1, CD99, PMF1, GAS2, RPA3, AKAP8L, ESR1, LCE2B, NSL1,
BDH1, FBXO21, RNASEH2A, HOXB6, SLC2A4RG, SORL1, SPINK5, FIS1, ELP5, KIF18A, CKB, NIT1, GLB1L2, EIF4EBP1, VKORC1, POLR2I, NUSAP1, CCNF, RRAGA, DLGAP5, HBB, GSTT1, DLK1, EPHB2, KANK2,
COMMD8, OAZ1, KRT2, TMX4, BUB1, POLR2L, HAT1, PER3, SPC25, IFRD2, HLA-DQB1, MSX1, CPVL, SCNN1A, SRP9, HOXB7, HOXC6, CAAP1, SLC37A4, RNASE1, COQ2, ITGAE, PRDX2, RAB20, GSTA4,
POLR3K, SPAG4, MYBL2, CLEC11A, CABIN1, FGF13, SST, CRIP2, PPP2R3C, IL10RB, ATRAID, ETFB, HYOU1, WFDC2, PRDX4, TSPAN8, LAMP5, COL1A2, NVL, THAP7, CIRBP, TACC3, SCML1, SPARCL1, PCSK1,
NDUFB6, STEAP1, DIXDC1, DCK, MRPL24, FASTKD3, MYO5C, TXNDC9, RNF167, DTYMK, DEFB1, ESD, TMEM106C, CDCA3, DCXR, IGFBP2, CISH

Down-regulated or lower (244):
KCNJ16, CTSD, RGCC, CSF2RB, SCGB2A2, YPEL5, PTPRD, KRT14, SLC2A3, DNAJC6, MMP7, SMURF1, RARRES1, F3, GABARAPL1, IER5, MICB, CRELD2, CRYAB, EFHD1, RAB29, TIMM22, FBN2, ABLIM1, EMP1,
LAMC2, SAT1, SIK1, SMAD3, INPP4B, OPTN, GJA1, HBEGF, UCHL1, PFKFB3, VEGFA, ADM, MYC, PLAAT3, BLNK, HK2, HMOX1, KRT19, KLF9, ECM1, CAST, S100A10, ABCF1, TSPO, HSPH1,
ANXA1, KRT8, DNAJC2, OLFML2A, C3, CDH1, LTF, KRT6B, TACSTD2, SLC2A5, OGFRL1, NT5E, TNFRSF10B, VAV3, GSDME, BPGM, MX1, MMP9, SNCA, GABRP, TAP1, PTK2B, AREG, AKT3, RND3,
SLC7A5, FADS3, MFAP3L, PEG10, HTRA1, RFTN1, PDE8B, SOX9, MBD2, GADD45A, RAP1B, MAP7, SERPINB2, CCN2, MITF, PLK2, PAPSS2, DSG3, STC2, S100P, MAP1LC3B, LPL, SERPINB5, PIK3CA, TSPYL5,
MYOF, PPP1R15A, LYN, CYP1B1, DDX3X, BBOX1, BASP1, ISG20, PERP, ELOVL5, TRIM29, CHI3L1, EPHA2, INHBA, SPRR3, CPSF4, BTG1, KCNJ15, PTX3, TUBB6, COBL, CNN3, ELMO1, IRS2, CSRP2,
PGAP3, FKBP11, CHST15, P3H2, DIPK1A, KRT23, HSPA1A, DDX21, SLC7A7, IL1RN, CDKN1A, KRT7, DKK1, FNDC3B, MFGE8, NEU1, NTM, SQSTM1, MAFF, MYO6, PELI1, RIPK2, SERPINH1, PTP4A1, FRS2,
TCN1, HSPA2, COTL1, GNAS, GPX2, SAMD4A, GPRC5A, UPK1B, APOD, CHP1, DSP, POSTN, CCT2, KLHL24, TNFRSF11B, FTH1, KRT17, MARCKS, VAMP8, SLC38A1, CTSL, SLC2A10, NRCAM, SGK1, TFPI2,
PLBD1, IL6ST, RALA, HSPA5, PCDH9, ADAM10, SCPEP1, BAG3, ABHD4, NEDD9, SLPI, ZNF395, FN1, TM4SF1, S100A8, WWC1, DEPP1, SIRPA, TIMP3, PLPPR4, KRT15, UBE2L6, EHD3, BAMBI, MLLT11,
DDIT4, LXN, SOD2, PLAUR, EIF3A, ATF3, GPNMB, MET, STK38, RAI14, TFRC, CXCL8, PXDC1, GALNT1, DUSP5, GSDMB, IFI6, JUP, TRIP6, KRT5, CRISP3, S100A9, FGF1, EDN1, CA12,
CEMIP, NOTCH1, NFIL3, NUPR1, RELB, TNIK, NAMPT, MT1X, KRT13, FXYD3, LAMB1, CCN1, NEBL, THBS1, VEGFC, KRT6A, DNAJB2, DRAM1, SWAP70

Gene set: NGF
